Genes Down-Regulated By 3.2 Mg/Kg PDE10A Inhibitor In Striatum Of HdhQ175 Mice GSE89505
Mus musculus, Enrichr library HDSigDB Mouse 2021

Study: GSE89505
Set type: gene signatures collected for Huntington's disease research
Resource: https://www.hdinhd.org/

Genes (92):
- Slc10a1 (solute carrier family 10 (sodium/bile acid cotransporter family), member 1)
- Mat1a (methionine adenosyltransferase 1A)
- Taf7l2 (Taf7l2)
- Tmem156 (transmembrane protein 156)
- Spesp1 (sperm equatorial segment protein 1)
- Serpina12 (serine (or cysteine) peptidase inhibitor, clade A (alpha-1 antiproteinase, antitrypsin), member 12)
- Ccr10 (C-C motif chemokine receptor 10)
- Tmco5b (transmembrane and coiled-coil domains 5B)
- Barhl2 (BarH like homeobox 2)
- Plekhg6 (pleckstrin homology and RhoGEF domain containing G6)
- Meox2 (mesenchyme homeobox 2)
- Grm2 (glutamate receptor, metabotropic 2)
- Pmis2 (PMIS2 transmembrane protein)
- Myh2 (myosin, heavy polypeptide 2, skeletal muscle, adult)
- Duoxa1 (dual oxidase maturation factor 1)
- Rasef (RAS and EF hand domain containing)
- Hand1 (heart and neural crest derivatives expressed 1)
- Cdh17 (cadherin 17)
- Dgkk (diacylglycerol kinase kappa)
- Spp2 (secreted phosphoprotein 2)
- Prdm14 (PR domain containing 14)
- Vwce (von Willebrand factor C and EGF domains)
- Cited4 (Cbp/p300-interacting transactivator, with Glu/Asp-rich carboxy-terminal domain, 4)
- Bsnd (barttin CLCNK type accessory beta subunit)
- Csnk2a2ip (casein kinase 2, alpha prime interacting protein)
- Csf3 (colony stimulating factor 3 (granulocyte))
- Stkld1 (serine/threonine kinase-like domain containing 1)
- Npffr1 (neuropeptide FF receptor 1)
- Adh7 (alcohol dehydrogenase 7 (class IV), mu or sigma polypeptide)
- Dio3 (deiodinase, iodothyronine type III)
- Npy2r (neuropeptide Y receptor Y2)
- Eef1akmt3 (EEF1A lysine methyltransferase 3)
- Il17re (interleukin 17 receptor E)
- Lrrc69 (leucine rich repeat containing 69)
- Isl2 (insulin related protein 2 (islet 2))
- Nkx6-1 (NK6 homeobox 1)
- Jph2 (junctophilin 2)
- Cidec (cell death-inducing DFFA-like effector c)
- Hmmr (hyaluronan mediated motility receptor (RHAMM))
- Tafa3 (TAFA chemokine like family member 3)
- Vrtn (vertebrae development associated)
- Twist1 (twist basic helix-loop-helix transcription factor 1)
- Zfp57 (zinc finger protein 57)
- Ptger2 (prostaglandin E receptor 2 (subtype EP2))
- Htr4 (5 hydroxytryptamine (serotonin) receptor 4)
- C1qtnf9 (C1q and tumor necrosis factor related protein 9)
- Fut2b (fucosyltransferase 2B)
- Prr15 (proline rich 15)
- Fam151a (family with sequence simliarity 151, member A)
- Clrn3 (clarin 3)
- Cpne7 (copine VII)
- Sox18 (SRY (sex determining region Y)-box 18)
- Klk9 (kallikrein related-peptidase 9)
- Npsr1 (neuropeptide S receptor 1)
- Osm (oncostatin M)
- Ccr8 (C-C motif chemokine receptor 8)
- Saa2 (serum amyloid A 2)
- Il7 (interleukin 7)
- Cfap77 (cilia and flagella associated protein 77)
- Kcng2 (potassium voltage-gated channel, subfamily G, member 2)
- Otof (otoferlin)
- Icos (inducible T cell co-stimulator)
- Ampd1 (adenosine monophosphate deaminase 1)
- Rnf183 (ring finger protein 183)
- Fgf10 (fibroblast growth factor 10)
- B3gnt4 (UDP-GlcNAc:betaGal beta-1,3-N-acetylglucosaminyltransferase 4)
- Scn4a (sodium channel, voltage-gated, type IV, alpha)
- Cfap47 (cilia and flagella associated protein 47)
- Dusp12 (dual specificity phosphatase 12)
- Gpr6 (G protein-coupled receptor 6)
- Golt1a (golgi transport 1A)
- Trav15-1-dv6-1 (T cell receptor alpha variable 15-1-DV6-1)
- Adad2 (adenosine deaminase domain containing 2)
- Batf (basic leucine zipper transcription factor, ATF-like)
- Mc2r (melanocortin 2 receptor)
- Nron (non-protein coding RNA, repressor of NFAT)
- Mansc4 (MANSC domain containing 4)
- Rad51ap2 (RAD51 associated protein 2)
- Kncn (kinocilin)
- Xkr9 (XK related 9)
- H2ac4 (H2A clustered histone 4)
- Fbxo39 (F-box protein 39)
- Hoxc6 (homeobox C6)
- Stbd1 (starch binding domain 1)
- Slc5a1 (solute carrier family 5 (sodium/glucose cotransporter), member 1)
- C1ql2 (complement component 1, q subcomponent-like 2)
- Nanp (N-acetylneuraminic acid phosphatase)
- Tymp (thymidine phosphorylase)
- Dnajb13 (DnaJ heat shock protein family (Hsp40) member B13)
- Tshb (thyroid stimulating hormone, beta subunit)
- Asb9 (ankyrin repeat and SOCS box-containing 9)
- Bcl2l15 (BCLl2-like 15)
